Organism: Homo sapiens
Source: Enrichr library LINCS L1000 Chem Pert
Set type: genes differentially expressed after treatment with a drug or compound
Resource: https://clue.io/

Up-regulated or higher (79):
ADGRG6 AGR2 AMIGO2 AMOTL2 APOLD1 ATP9A BASP1 BAZ2B BHLHE41 CCN1 CCN2 CCNG2 CEACAM5 CHGB CHI3L1 CRIM1 CTSH DAB2 DKK1 DUSP4 DUSP6 ETV5 FABP4 FEZ2 FN1
FOLR1 GAA GADD45B GPC4 GPX3 GSN HMGA2 HSD17B11 IER5 IGFBP7 ITGB5 KCNE4 KLHL9 KLK6 KRT18 KRT19 KRT8 LAT2 LGR5 LIMCH1 MAFF MAP7 MARCKS MET MLPH
NET1 NR4A3 NTS PCP4 PDK4 PIK3IP1 POLD4 PRSS23 PTGS2 RGS5 RNF128 RTN2 SEMA3B SEZ6L2 SGK1 SH3BGRL SLC12A2 SLC2A10 SLC38A2 SPINK2 SPRY1 ST6GALNAC2 TFF1 TFF3 TGFBR2
TIPARP TNFRSF21 TRAPPC6A TSPAN13

Down-regulated or lower (48):
AEBP1, AK4, ARG2, BNIP3, CCDC86, CCL20, CCNA1, CDC25A, CEBPG, CSTA, CXCL10, CXCL11, CXCL9, DDIT4, DNM1L, EIF5A, ELANE, EMP3, ENO1, FADS1, FASN, GBP1, GCH1, GPI, HAL,
HSPA14, IFRD1, INSIG1, MATN2, MCM10, MYBL2, OAT, PAICS, PFKP, PIK3R1, PLOD2, PMAIP1, PPAT, PSAT1, RPP38, S100A2, SFN, SLC39A14, SYNE3, TLR4, TMEM45A, TNFAIP8, WARS1

Gene set: LJP006 PC3 24H-sirolimus-1.11
